Set: A549 STREPTOZOTOCIN 1ΜM 24H
Species: Homo sapiens
Database: Enrichr library Sciplex Drug Perturbation Signatures 2025
Set type: genes differentially expressed after treatment with a drug or compound
Resource: https://jaspar.elixir.no/

Up-regulated or higher (500):
AAGAB, AAK1, ABCC1, ABCC2, ABTB3, ACACA, ACLY, ACO2, ACSF3, ACTG1, ACTN1, ACTN4, ADAR, ADRM1, AFTPH, AGAP1, AHCY, AHSA1, AK1, AKAP12, AKIRIN1, AKR1B10, AKR1C1, AKR1C2, AKR1C3,
ALDH1A1, ALDH3A1, ANKFY1, ANKRD11, ANKRD28, ANKS6, ANLN, ANXA1, ANXA11, ANXA2, ANXA8L1, AOPEP, AQR, ARHGAP11B, ARHGAP21, ARHGAP32, ARHGAP44, ARHGDIA, ARHGEF11, ARID1A, ARPC2, ARPC3, ASCC1, ASPH, ASPM,
ATG7, ATP11B, ATP5MK, ATRAID, BASP1, BAZ1A, BAZ1B, BAZ2A, BAZ2B, BCR, BPNT2, BPTF, BRWD3, BSG, CA12, CACNB4, CAND1, CAPN1, CAVIN1, CBFA2T2, CCDC80, CCT6A, CD44, CD81, CDK12,
CDKL5, CEACAM6, CENPE, CENPF, CENPI, CENPK, CEP152, CERS6, CHCHD2, CIZ1, CLIP1, CLPTM1, CNOT1, CNTLN, COL26A1, COMT, COPA, COX4I1, CRIM1, CRK, CSNK1G2, CYB561A3, CYP20A1, CYP24A1, DCAF7,
DCBLD2, DCLK2, DDX42, DDX46, DDX6, DGKZ, DHCR7, DHDDS, DHX30, DIP2B, DLG1, DMXL2, DNA2, DNAJC5, DNM2, DOCK1, DOCK5, DOCK9, DSPP, DZIP1, ECHS1, EDEM2, EEIG1, EFL1, EHMT2,
EIF3B, EIF3H, EIF4G1, EIF4G2, ELMOD3, ENO1, ENOSF1, EP400, EPN2, EPRS1, ERBB2, ERC2, EREG, EXOC4, FAF1, FAM222B, FANCC, FARP2, FCHSD2, FKBP14, FKBP3, FLII, FLNA, FLOT1, FOXK2,
FOXM1, FOXN2, FTO, GALNT15, GAPDH, GCLC, GCNT2, GFOD2, GLI2, GNAQ, GNG12, GPC6, GRB2, GSTP1, GTF2H1, GTF2IRD1, GTPBP4, HACD2, HACD3, HERC2, HIF1A, HILPDA, HMMR, HNRNPC, HNRNPLL,
HNRNPR, HNRNPU, HP1BP3, HSCB, HSP90AA1, HSPBP1, HSPG2, HSPH1, IGF1R, IGF2BP3, IGFBP4, IPO8, IQGAP1, IQGAP3, ITPKC, ITPRIPL2, KAT6A, KDM2A, KDM3B, KIAA0753, KIF14, KIF18B, KIF2C, KIF4A, KLHDC10,
KLHL23, KMT2C, KNTC1, KPNA3, KPNA6, KPNB1, KRT7, KRT8, KRT81, KYAT1, LAMA5, LARGE1, LARP1, LOC112694756, LPIN1, LPP, LRCH3, LRP6, LRPAP1, LRPPRC, LURAP1L, LYRM4, MACF1, MAGED2, MAML3,
MAP2K6, MAP3K5, MAP7, MAPKAP1, MAPKAPK2, MARCHF5, MARK3, MAST2, MBOAT2, MCM8, MED14, MED27, MEGF9, MELK, MGST1, MKNK2, MLLT10, MLLT3, MMAB, MPG, MPRIP, MRPS27, MRTFA, MTDH, MTOR,
MTREX, MUSK, MYH9, MYL6, MYO10, MYO19, MYO1B, MYO1E, MYO5A, MYOF, NAA25, NAA50, NARS2, NCAPD2, NCOA3, NDUFA10, NDUFA2, NDUFS1, NEBL, NETO2, NGLY1, NME1, NME7, NOL9, NPEPPS,
NR2C1, NRDC, NRP1, NRP2, NTRK3, NUCKS1, NUDC, NUP35, OPN3, OSBPL10, OSBPL3, PACSIN2, PANK2, PARN, PARP1, PBRM1, PCDH9, PCNX1, PCSK7, PDCD7, PDE3A, PDE4B, PDE6D, PDGFD, PDS5A,
PDSS1, PFN1, PHF12, PHPT1, PIGG, PIK3C2A, PIR, PITPNC1, PKM, PLCD3, PLCE1, PLCH1, PLCL2, PLCXD2, PLEC, PLEKHA6, PLEKHM2, PLPP1, PMS1, PNN, POLA1, POLK, POTEF, POU2F1, PPIG,
PPIL2, PPM1B, PPP2R1A, PPP6R3, PRKCQ, PRKD1, PRKDC, PRKRIP1, PRMT3, PRPF40A, PRR11, PRRC2B, PSD3, PSMA4, PSMB5, PSMB7, PSMD1, PTBP1, PTGES2, PTMA, PTMS, PTPRJ, PUM3, PUS7, R3HDM2,
RAB10, RAB33B, RABGAP1L, RACGAP1, RASAL2, RBFOX3, RBM47, RBMX, RCAN3, RCC1, RETREG3, RNASE3, RNF103-CHMP3, RNF111, RNF40, ROCK2, RPL15, RPL19, RPL32, RPL35, RPL39, RPL8, RPLP0, RPRD2, RPS21,
RPS6KA3, RPS6KA4, RPS6KC1, RSL1D1, RSRC1, RTN4, RUFY2, RUSC2, S100A6, SCD, SEC63, SEL1L, SELENOI, SERPINA2, SERPINE1, SETD2, SH3RF2, SHQ1, SIK3, SKAP2, SLAIN2, SLC25A16, SLC38A10, SLC38A6, SLC3A2,
SMARCB1, SMC1A, SMC3, SMC4, SMG6, SND1, SNRPB, SNRPD2, SNTB2, SNX5, SNX6, SOS1, SPAST, SPATS2, SPC25, SPTAN1, SPTBN1, SRPK2, ST3GAL2, STAT1, STAU1, STIL, STIP1, STXBP4, SUZ12,
SYCP2, TAC4, TAF15, TAF3, TBC1D5, TBCD, TCERG1, TCF12, TCF20, TEAD1, TFCP2, TGFB2, TGFBI, TGFBR2, TGIF1, THRAP3, TIPIN, TJP1, TK1, TKT, TMCC1, TMEM135, TMSB4X, TNPO3, TNS3,
TOB1, TOP2A, TPD52L1, TPR, TPX2, TRAM1, TRIM16, TRIM56, TRIM66, TRIP12, TRIP4, TROAP, TTC21B, TTLL10, TUBA1B, TUBB, TUBB4B, TUBD1, TXN2, UBE2D3, UBE2L3, UBE2O, UBE2R2, UBL4A, UBR3,
UPF3B, UQCRH, URB1, USP22, USP3, VCL, VIM, VPS13B, VPS13D, VPS45, VPS8, WDFY1, WDPCP, WDR62, WDR73, XPO1, XPO5, XRRA1, ZEB1, ZKSCAN1, ZNF207, ZNF638, ZNF800, ZNHIT1, ZYG11A

Down-regulated or lower (500):
ALG8, MINK1, NFIA, TGM2, CSGALNACT1, SMAD2, NPM1, CD63, CNNM2, UBE2N, ADCY9, PTPRS, SINHCAF, SLC22A23, IGBP1, PLAUR, GALNT10, PTBP3, FLRT3, ARHGAP9, GRAMD1A, GNA12, TUBGCP5, POLR2L, HIBADH,
EP300, STT3B, PHACTR2, SLC25A21, TACC1, BABAM2, YWHAZ, SENP6, CCNJL, THOC2, VKORC1L1, CPNE8, RAB7A, AKAP1, PPA2, TUG1, RNF115, KMT5B, USP36, ST8SIA4, TANC2, NUP160, BLTP3B, EPC1, ID1,
PNKD, HOMER2, SLC25A13, ITGB1, PHF14, NFAT5, TRPS1, MAPKBP1, CALD1, ZNF496, MYO18A, ITPR2, PPIB, EHBP1, USP48, UBR5, SYT17, PHGDH, EPS8, MISP, NT5C2, GPATCH8, EPB41L5, CMSS1, ITFG2,
KLF13, RSRP1, RGS17, YIPF4, LRMDA, NT5C3A, RAP1B, CFDP1, VCAN, DSCAML1, MCU, SMARCC1, LTBP1, PACS1, MAGT1, ARHGAP42, RBM15, IL6ST, BCAP31, KLHL8, ANKH, CDK17, NFX1, BNIP2, PARD3,
NUMB, GNPTAB, GOLGB1, FGG, MED13, RPS29, ANAPC11, ANKRD44, TOM1L2, EDN1, TXNRD1, SYT1, TAPBP, HADHA, MARCKS, PLXND1, RILPL1, CNOT11, RDH11, GPRC5A, ABHD3, OPHN1, TCP11L1, HSPA9, RPN1,
SREK1, NEO1, ATP1A4, PRAG1, KCNT2, ATP2A2, TM4SF1, MEF2A, COA1, N4BP2L2, LIMCH1, HDAC8, RNF19A, VPS54, CLIP4, MGME1, ZC3H12C, GMDS, BMPR1B, CLTC, KLHL24, EGLN1, DNAJC16, KIF13B, CLU,
BICC1, PVR, ZMYM2, CUL3, WDR70, GPX2, CNTN1, EVA1C, ATRN, CNTNAP3, TMBIM6, UBAP2, NNMT, PDE4D, INTS2, ARHGAP5, KTN1, SHTN1, CFH, MICAL3, PAN3, PARG, MYDGF, SPRED1, TTLL6,
MSI2, THSD4, SPG11, SRSF4, NSD3, TMEM245, RPL18, EPC2, SEL1L3, FKBP10, EWSR1, MKLN1, FRMD3, C5, RBPMS, PSEN1, TTC19, VDAC2, DSG2, ESYT2, TSPAN4, DNAJC22, FHIT, BRAF, DENND5A,
LGR4, CPSF2, BCAS1, IMMP2L, TNFRSF10B, BICRAL, CTCF, SEMA4B, WDR82, RBFOX2, ZNRF1, CNTNAP3B, HECTD4, GPC1, NBEA, ARFGEF2, NVL, RPL37, APLP2, APTX, UBE2D2, PPP2R5E, ALCAM, ABCC3, THRB,
CALU, FAF2, MLEC, SLC12A2, LPCAT3, ADAM9, HNRNPF, OGA, CPEB4, EML4, GSR, ARHGAP26, ERBB3, FBXW4, P3H4, BBX, PITPNA, HKDC1, TRIO, TMEM156, GPCPD1, SERINC5, PRDX1, DNAAF9, PPP1R12A,
AKT3, COL4A5, ARHGAP17, CYFIP1, RICTOR, DDX17, RPL27A, TM9SF3, CP, MAST4, XRCC5, PDLIM5, LPGAT1, KIF3B, COL4A6, FN1, PCNX2, TMEM222, ZNF398, DENND1A, SLC39A11, SDCCAG8, BCAS3, KDM5B, INTS1,
CUL5, CUX1, NR1D2, PTPN11, TM7SF3, DST, GCLM, ANXA4, DUSP4, TRMT112, MAPK1IP1L, SNX14, IKBIP, ZFP64, LRP5, ELF2, PRMT7, ZCCHC7, MGLL, CNNM1, GABRB3, SRRM2, CCDC138, TLN1, CENATAC,
SQSTM1, NCEH1, NUCB1, ERCC1, RPN2, ATXN1, PHLPP1, SBNO1, KIFC3, RPS4X, PICALM, GCC2, RBM39, TRMT61B, TMEM117, CEACAM1, TVP23B, TBL1X, CYSTM1, NUP98, ZNF532, CCDC88A, MDN1, ZNF618, THOC1,
PAPSS1, NQO1, FRMD4A, WDR44, MYADM, FTL, TRIM33, USP34, PAPPA, ETNK1, PALLD, PIK3CB, UBE3A, CCND1, FOXO3, SMOC1, RPS5, KIF5B, DCAF1, CDC42BPA, RAB3GAP1, ANO10, ASAP1, LGALS3BP, VPS13A,
SYNJ2, RAI14, IPO7, FAM107B, ETF1, PEAK1, CTBP2, FOSL1, PDIA4, CEBPZ, SLC7A11, HIPK2, APP, MUC5AC, IGFBP3, PLD3, INO80, PDE1C, ZBTB20, TACC2, NCOA7, TM4SF20, RAB6A, UCK2, EPB41L1,
NFE2L2, GPR135, SMOX, MLPH, MTUS1, PTGR1, GCNT3, PDIA6, SUMF1, RORA, LDLRAD4, QPCTL, ADGRA3, RAB3GAP2, FGB, PLEKHG2, SPSB1, EFNA5, PTP4A1, RNF145, FTH1, PPP1R13B, INTS10, CASP8AP2, PPP1R9A,
CNKSR3, TMSB10, RLF, AUTS2, ZFHX3, SYNRG, SUCLG2, MCTP1, PRKN, DNASE2, PTPRK, LRP10, RPLP1, MYO1D, ATP5F1D, ERRFI1, FNBP1, MUC5B, ARHGAP24, WDR59, BIRC6, NIPSNAP1, LGSN, TNRC6B, GPRIN3,
STK24, MPZ, FGA, NR2C2, RPS8, RAPH1, CLYBL, SMG1, SLC35B4, GOSR1, UGGT2, ANKRD27, NF1, PON2, REEP5, SYNE2, PHKB, GSK3B, NCOA2, PCED1B, CEP170, FAM168B, DNMT3A, TSPAN14, EIF4G3,
LARP1B, KDELR1, RFX2, PDIA5, PTPN3, ITSN2, MDM2, CDK19, MACROD2, KLHL42, RHPN2, WWP1, FOCAD, SRGAP1, LAMB1, NUBPL, WSB1, SNX1, RPS3, RARRES1, RPS24, AGR2, ANK3, MTA3, CATSPERB,
BTBD1, EPB41L4A, PARD3B, ST6GAL2, UHRF2, VPS51, PRG2, RND3, LAMP1, CHD1L, USP25, TPM4, DHX36, TBC1D8, SOS2, SLC38A2, CACNA1D, EXOC6B, TBC1D22A, GPR39, CCDC91, CDK5RAP1, RALY, LRRFIP2, SLC39A6
